Organism: Homo sapiens
Source: Enrichr library LINCS L1000 Chem Pert Consensus Sigs
Set type: genes differentially expressed after treatment with a drug or compound
Resource: https://maayanlab.cloud/sigcom-lincs/#/Download

Up-regulated or higher (243):
ACSF2, ADGRG6, ADI1, AFF1, AGR2, AHSA1, AKAP9, ALCAM, ANKMY2, APOL1, ARL6IP1, ASPM, ASS1, ATF5, ATG14, ATP2C1, ATP5MC2, ATP6V1A, ATP9A, ATXN7L3B, AURKA, AUTS2, B4GAT1, BAG3, BASP1,
BAZ2B, BBX, BCAM, BNIP3L, BRD8, C1QB, CAP2, CAPN6, CARMIL1, CCDC28A, CCNB1, CCNB1IP1, CCNB2, CCNG1, CCNI, CCT4, CDK19, CDK7, CENPF, CGA, CHORDC1, CITED2, CKAP2, CKAP5, CKS2,
CLDN8, CLSTN1, CLU, COBL, COBLL1, COL2A1, COL4A3, COL4A5, COX7A2L, CRIM1, CRYAB, CRYZ, CXCL13, DAPK1, DAZAP2, DDAH1, DDB1, DDOST, DEPDC1, DLG5, DLGAP5, DLK1, DNAJA1, DNAJB1, DNAJB6,
DSG2, DYNLRB1, EFCAB14, EFEMP1, EFHD1, EIF2AK1, EIF2S3, EIF3F, EIF3H, EIF3L, EIF4B, ELF1, ELF5, ENPP2, EPCAM, ERBB2, ERBB4, ERGIC3, FAM8A1, FOXO4, FTH1, FXR1, FZD2, GABARAPL1, GABRP,
GLUD1, GLUL, GMPR, GNE, GOLGB1, GPNMB, GPX3, GTF3C3, HOXA5, HSD17B11, HSP90AA1, HSP90AB1, HSPA1A, HSPA8, HSPB1, HSPD1, HSPE1, HSPH1, IDO1, IGBP1, IRS1, JAM3, JMJD6, JUP, KDELR1,
KIAA0232, KIF11, KIF20A, KLHDC10, KLHL24, KRT19, LDHB, LETMD1, LITAF, LRPPRC, LRRC1, LY6E, MAGED1, MAGED2, MAGEH1, MAOA, MINPP1, MME, MSMB, MTCH1, MYBPC1, MYH10, MYL6B, NBR1, NCAPD2,
NDUFA10, NEDD4L, NEK7, NF1, NFAT5, NNT, NOP53, NPC2, NUDT9, NUMA1, NUPR1, NUSAP1, NXN, OBSL1, OFD1, OGDHL, OSBPL9, OSER1, P3H2, P4HA1, P4HA2, PCBD1, PDCD4, PFDN5, PFKM,
PHF8, PIK3R3, PKP4, PLK1, PLXNB2, PNISR, PPP1R3C, PROM1, PRPF8, PRUNE1, PSMD10, PTOV1, PUDP, PUM1, QPRT, RABGAP1, RACGAP1, RARRES1, RBM23, RBMX, RCN1, RGS2, RSL1D1, S100A4, SACM1L,
SARAF, SCUBE2, SEC24B, SELENOP, SERPINH1, SESN1, SLC11A2, SLC25A6, SLC2A10, SLC35E2B, SLC39A6, SLC6A14, SNAP23, SNRNP200, SNX3, SNX6, SPAG7, SPR, ST13, STAT6, SYF2, TARP, TBC1D4, TGOLN2, TMBIM6,
TNNC1, TNNT1, TOB1, TOP2A, TP53, TRMT112, TSPYL5, TTK, UBE2C, UFC1, USP48, VAV3, WBP1L, YKT6, YPEL5, ZKSCAN1, ZMYND8, ZNF451

Down-regulated or lower (249):
PPARG NXT1 PNP IFRD2 TMEM223 DUSP4 RUBCNL PTPN12 DDX39A PCSK1 ALDH1A3 CDK2 CDC6 REG1A PUS7 GAP43 IFI27 IL11 KLF2 F12 CDC25A RRS1 THBS2 BHLHE40 EREG
DPH2 PLAT PEA15 PCK2 THBD UPP1 PAFAH1B3 COXFA4L2 SRR KLF6 LMCD1 INHBA MAPK9 PLAU GRIA2 TUBG1 G0S2 GINS4 SERPINB2 GATM GEM MCL1 PMAIP1 PRKCA CAPRIN2
F3 POLR3G IER2 PRKAR2B SFRP4 RELB TSC22D2 CDC7 FRZB ID3 HOPX SATB2 ACAT2 PRSS21 LMO4 EGLN3 KRT6B SLC37A4 PYCR1 DUSP7 SPON1 CLEC2B TSPAN7 MSX1 ABHD14A
FKBP11 PIM1 ASPH GAL IMPA2 LRRC17 SH2B3 GLRX2 SMAD1 IFI16 AK4 PCOLCE2 PLAUR SLURP1 SETD6 SLC43A3 SRM LIF CDCA4 CXCL12 ANXA1 TRIB1 ABHD3 CXCL8 KLF4
CXCL14 TGFA DACT1 POLD4 FAH JAG1 EML3 KRT1 C3 ASRGL1 ISG15 HNRNPAB ELK3 POP5 MCM10 ISG20 ABHD5 EIF5 AMDHD2 PLGRKT GREM1 PXMP2 STX1A GJB3 DUSP6
RUFY3 TUBA4A GINS2 MCM6 STK17A CLGN PTGER2 MGLL FAM216A ABHD6 S100A2 CCL2 PMEPA1 F2RL1 TIPARP SPINK5 FGFBP1 FTSJ1 DDX21 TMEM158 EIF4EBP1 ECM1 RXYLT1 PSMC3IP PLXNC1
SERPINE2 VCAN MCUB NQO2 TNC IL17RB GFPT2 TUBB3 WSB2 NME1 EMP1 CXCL1 MMD MYBL2 EGR3 SDC1 PLXDC1 THBS1 TM4SF1 TKTL1 PFKFB3 TRIB2 POLE2 TUBB2A PHLDA1
CFD PTGS2 CENPU HLA-DQA1 GSTA4 TFPI2 JUN ARHGEF40 SNAI2 ID1 MT1X CDC45 CARD10 FABP5 KHDRBS3 SDF2L1 ID2 SLC20A1 PDGFRA ALOX5 EZH2 ANKRD10 DENND5A FOSL1 ENOPH1
PRSS3 HBEGF MYC CYCS CALML5 IL1A IER3 PRIM1 JPT1 DTL MCM4 TNFRSF12A ELOVL6 SERPINB5 RFTN1 TIPIN CILP BOP1 SERPINA1 TSEN2 JCHAIN PHLDA2 TGFBI GOLGA8H FOXG1
TIMP4 ANXA5 SIGMAR1 KLF10 SERPINE1 SPRY4 AKAP12 SFN MMP1 PDLIM3 TIMM8B DUSP5 PUS1 OSBPL10 CCNE2 TAGLN2 SERPINB1 JUNB PAQR4 AREG EBP BRCA1 CSTA RPP40

Gene list: SNX-2112
